Set: Notch1 Synergizes Promoting Castration-Resistant GSE87448 2
Species: Mus musculus
Database: Enrichr library RNAseq Automatic GEO Signatures Mouse
Study: GSE87448
Set type: genes differentially expressed between conditions of a GEO RNA-seq study

Up-regulated or higher (250):
Pcdhb16, Angptl2, Aoc3, Npat, Dgkh, Ripk3, Or51a25, Abcc8, Uchl1, Wasf3, Esm1, Cacna1c, Rasgrp3, Fblim1, Itga4, Sgcb, Cfap69, Arhgap42, Cdh4, Ccdc3, Sod3, Hecw2, Cspg4, Hey2, Mast4,
Daam2, Ankrd6, Nfatc2, Plcl1, Mtcl2, Kif21b, Slc35d1, Or51e1, Spry4, Cd93, Gpr4, Cdh13, Apold1, Pcdhac2, Gja4, Gnb4, Atp7a, Stard9, Nes, Hoxc8, Dcbld2, Sema7a, Pcdhb14, Shc3, Pla2r1,
Dlc1, Ccdc88a, Ncf2, Farp1, Hoxc6, Bmp5, Trib2, Dock6, Gm10118, Gpr137b, Gm15280, Septin4, Afap1l2, Ldb2, Plxdc2, Csprs, Katnal2, Gjc1, Pear1, Nxph4, Epas1, Sgip1, Cdh2, Pcdh18, Col6a4,
Nr1h5, Cep170, Arhgef6, Adap2, Pdgfrb, Cabp1, Tfpi, Foxs1, Atp1a2, Nrep, Dock10, Ednra, Hsd17b2, Esam, Dlx5, Rhoj, Vtn, Fads3, Syne2, Sema5b, Nhsl2, Gpcpd1, Pgf, Mki67, Nrk,
Knl1, Chn1, Cap2, Parp8, Sctr, Plce1, Gm14371, Coxfa4l2, Pik3cd, Pdzd2, Ctnna3, Hoxc5, Snrk, Ggt5, Nox4, Adamts4, Tbx20, Cbfa2t3, Igfbp7, Tal1, 9930111J21Rik2, Arhgdib, Notch3, Hoxc10, Pde5a,
Gucy1a1, Lrrc32, Akap6, Pfkp, Ednrb, F2r, Col4a1, Tbx15, Pcdh12, Rapgef5, Map2, Septin9, Nr3c2, Elk3, Zeb1, Higd1b, Slc6a17, Slc12a1, Aspn, Pald1, Ets1, Casq2, Inhbb, Gpc6, Mndal,
Dppa2, Gbp7, Tifa, LHFP, Pitpnm2, Arhgap6, Lrfn2, Pcsk1, Sema6d, Pcdh19, Tmc5, Art3, Arhgef17, Atm, Sparcl1, Nrarp, Mcam, Lacc1, Slc38a11, Fmnl3, Pir, Trarg1, Nlgn1, Rgs4, Ptp4a3,
Mef2c, Peli2, Atp2a3, Plekhg2, Egflam, Ctxn2, 9930111J21Rik1, Syt5, Gucy1a2, Or51e2, Olfml2a, Rasal2, Begain, Tmem94, Heyl, Ifi203, Ngf, Kalrn, Aspm, Enpep, Zbtb34, Ebf1, Adcyap1r1, Lrrc8c, Cdh6,
Or51f23b, Plxdc1, Hs3st2, Or51a39, Adgre5, Abcg2, Dgkk, Hycc1, Gm4804, Filip1, Impa2, Col4a2, Cenpe, Slc30a10, Adam12, Ifi203-ps, Apbb2, Clstn3, Itga1, Brca1, Rasl12, Ifi44, Crispld2, AC152063.15, Kntc1,
Kcnj8, Plxnd1, Col8a1, Itgb3, Ank2, Prkg1, Atp1b2, Kcnq4, Hoxc13, Zbtb7c, GM9864, Rgs5, Frmd4a, Cox4i2, Gucy1b1, Stc1, Nrip2, Specc1, Tbc1d1, Kif11, Col28a1, Abcc9, Or11i1, Syde1, Sez6l

Down-regulated or lower (250):
Slc16a7, Nrap, Dcn, Dnajc10, Upk1b, Erbb3, Scd1, Mme, Atp12a, Myo5c, Tmem54, Elf3, Rab15, Lcn2, Gpr37l1, Degs2, Tmc4, Epb41, Os9, Tnfrsf19, Osbpl6, Nxpe3, Naaladl2, Entpd3, Camsap3,
Rnf43, Arfgef3, Adgrg7, Slc39a8, Slc11a2, Iqgap2, Krt23, Tuba4a, Mmp7, Cnksr1, Gfpt1, Sh3bgrl2, Anxa13, Wars1, Prkca, Rab25, Slc1a5, Stxbp6, Svs3a, Arhgap8, Plekhs1, Prom2, Aldh1a7, Ripk4, Slc6a2,
Tmem176b, Spint2, Sall3, Tes, Semg1, Tagln, Lratd2, Coro2a, Fgfr2, Kcnk1, Pdpn, Mcoln2, C3, Nkx3-1, Bcl2l14, Pgm2l1, Gsdma3, Gpt2, Defb50, Ptgfrn, Rnase1, Derl3, Pdgfra, Upk3b, Hoxb9,
Acss1, Bhlha15, Tspan13, Egf, Rnf149, Ank3, Esrp1, Fmo2, 9530002B09Rik, Gata3, Prdx6, Mfsd6, Rnf128, Alcam, Sft2d2, Fam174b, Pgr15l, Slc7a5, Nfib, Mt1, Krt19, Odam, Fcgbpl1, Rbm47, Plch1,
Slc16a10, Atp8b1, Krt15, Ccl21a, Krt14, Pbsn, C1s2, Mrgprc3-ps, Agr2, Slc38a1, Aldh1a1, Rnase4, Sema4a, Ceacam1, Suox, Pdcd4, Adgrg6, Macc1, Dsp, Wnt7b, Pigr, Slc6a14, Cldn3, Plet1, Tmed3,
Ptgs1, Rasef, Igf1, Man1a, Tcaf3, Hid1, Tnfaip8l3, Arhgef16, Svs3b, Tnnc2, Mrgprc7-ps, Slain1, Rab3d, Akr1b1, Cd209f, Gm29563, Grhl1, Arhgap28, B3gnt7, Mt2, Glb1l3, Rspo3, Slc9a2, Slco4c1, Sult1e1,
Arhgef5, Hoxb13, Elapor1, Epcam, Prlr, Dpt, Arhgef38, Azgp1, Slc5a1, Lmo7, Tmem238l, Alox12, Ccl21d, Gpr39, Zbtb16, Pate14, Tmem97, Ptprn2, Sidt1, Gjb1, Mcoln3, Phgdh, Cldn4, Cldn23, Tcaf2,
Prom1, Tox3, Sel1l3, Ptger3, Tmprss2, Mfsd2a, Nucb2, Eya2, Ttc6, Foxa1, Dsc2, P2rx2, Gstm1, Aoc1l3, Tent5c, C1rb, Cdh1, Fkbp11, Fst, Apoc1, Ezr, Rcn1, Gm5733, Pnliprp1, Anxa4,
Sult5a1, Irf6, St14, Krt5, Krt18, Mycl, Rab11fip1, Fmn1, Abhd12, Pgap2, Zfp185, Unc13b, Slco1a5, Mims2, Shtn1, Fut2, Tst, Tmem64, Tspan1, Igsf5, Cdc50b, Ehf, Gsdma, Aadacl4fm4, Gata2,
Cep85, Ptprj, Cd24a, Cldn8, Atp6v1c2, Sgms2, Tspan8, Sprr1a, Bmpr1b, Fxyd3, Efemp1, Pate9, Matn2, Retnla, Slc7a8, Tpd52, Cxxc4, Tgm4, Trp63, Igfbp6, Sema3c, Defb1, Glb1l2, Dpp4, Serpinb5
